Organism: Homo sapiens
Source: Enrichr library LINCS L1000 Chem Pert Consensus Sigs
Set type: genes differentially expressed after treatment with a drug or compound
Resource: https://maayanlab.cloud/sigcom-lincs/#/Download

Up-regulated or higher (245):
ADA, ADH1C, ADIRF, ALDH1A3, APOC2, ARHGDIB, ARMCX1, ARMCX2, ARMCX3, ARMCX6, ASF1B, ASS1, ATP10D, BID, BIK, BLNK, C1QB, C2CD2, C2CD5, CAB39, CAMK2N1, CAPZA2, CASP10, CBFB, CCNA2,
CCND2, CDC25A, CDC37L1, CDC6, CDCA4, CDCA8, CDK6, CERS2, CFAP20, CFB, CFH, CHP2, CISH, CLDN1, CLEC3B, CLP1, CLU, CP, CPB1, CRABP2, CRK, CST6, CTSC, CXCL1, CXCL12,
CXCL14, CXCL6, CYB5A, CYP2C8, DICER1, DNAJA3, DNTT, DPM1, DUSP6, E2F8, EIF1AX, EIF4A3, ELK3, EMP3, ENOPH1, F3, FABP5, FABP7, FADD, FAM32A, FAM3C, FASTKD3, FBXO21, FCGRT, FMO3,
FPGS, FST, FSTL1, FUCA1, GAL, GALNT6, GATA3, GINS2, GLO1, GNPTAB, GOLGA8A, GOLGA8H, GOLPH3, GOT2, GPNMB, GPR37, GRWD1, HDAC3, HMGCS1, HMGXB4, HPS6, HPX, HSD11B1, HSD17B7, HSPA2,
IER2, IFITM1, IFITM3, IGFBP2, IMP3, ITGAV, KAZN, KCNJ16, KCNJ2, KCTD5, KIF16B, KIF1A, KLHL21, KLHL26, KLK5, KLK6, KLK7, L1TD1, LANCL2, LGALS1, LMO2, LPAR1, LRRC40, LSM5, LYPD3,
LYVE1, MAOA, MAPK13, MEF2C, MFN2, MGST3, MICALL1, MMD, MMP3, MPHOSPH6, MRPS16, MSMO1, MSN, MT1E, MT1G, MTRR, MYO1B, NAT1, NDFIP1, NECAP2, NEK3, NETO2, NOP10, NOTCH2, NPY1R,
NR2F6, NTS, NUP54, NYNRIN, OIP5, OXTR, PCNA, PCSK6, PDPN, PEX14, PFDN4, PGAM1, PIK3R4, PIP, PLAAT3, PLK1, PLK2, POLR2I, POLR2L, POP7, POU5F1B, PPP1R8, PROM1, PRPS1, PSMD5,
PSRC1, PTHLH, PUDP, PYCARD, RAB11FIP1, RAB38, RARRES1, RASSF2, RBP1, REG1A, REG1B, REG3A, RMI1, RNASE1, RND3, SAA4, SAP30, SCGB2A2, SDC3, SEC61G, SERHL2, SERPINA5, SERPING1, SFPQ, SGK1,
SIVA1, SKP2, SLC12A2, SLC16A2, SLC29A1, SLC39A6, SLC39A8, SLC43A3, SLCO3A1, SMC1A, SNRPG, SP3, SPTSSA, ST6GAL1, STK39, STMN1, SUB1, SUV39H1, SYBU, TBCC, TFF1, TFPI2, TFRC, TGFBI, TIMP1,
TMEM147, TMEM204, TMEM45A, TMX1, TNC, TNFSF10, TPM4, TSPAN13, TUBA1A, TYROBP, UBL5, UQCRFS1, USP9X, VAMP3, WDTC1, XBP1, XPNPEP1, ZNF146, ZNF22, ZNF593

Down-regulated or lower (243):
ABCA3, ABCB6, ABCC3, ABCC4, ABCG2, ACLY, ACSL1, ADAM28, AEBP1, AKR1B10, AKR1C3, AKT3, ALDH3B1, ALDH6A1, ALOX5, ALOX5AP, ANK2, ANKRD10, AOC1, APLP2, APOBEC3A, ATF3, ATF4, ATP6V1D, BAD,
BAG3, BCL2A1, BGN, BHLHE41, BMP2, BNC2, BPHL, BPI, C5AR1, CADM1, CALB1, CARS2, CCL20, CCNA1, CCPG1, CD200, CDC42EP3, CDH19, CEACAM1, CHD7, CHGB, CHP1, CKB, CLIC4, CLIC5,
CLIP3, COBLL1, COL10A1, COL5A1, COL6A1, COL6A3, COLEC12, COQ8A, CPA3, CRISP3, CSGALNACT1, CST1, CTBS, CTSA, CTSE, CTSZ, CYB561, CYBB, DDAH1, DDIT3, DDIT4, DDX3Y, DMD, DSP, EIF1AY,
EIF2S3, EIF3H, EMX2, ENO2, F5, FABP4, FCN1, FERMT1, FLNA, FLRT3, FMO1, FOLR1, FOSL2, FTH1, FZD7, G0S2, GASK1B, GEM, GFPT2, GNA11, GNG11, GRIA2, GSR, GULP1, HERC6,
HGD, HMG20B, HMOX1, ID4, IFI35, IFI44L, IFI6, IFIT1, IFRD1, ITGA6, JAG1, JMJD6, KCNN4, KDM5D, KDM6B, KIAA0753, KLF2, KLF5, LAMA4, LAMB1, LAMB3, LEF1, LGR5, LIF, LPIN1,
LRP12, LTBP1, LTF, LYST, MAP1LC3B, MCTP1, MFF, MFHAS1, MICAL2, MKNK2, MMP11, MMP12, MMP8, MNDA, MPO, MS4A3, MSLN, MUC5B, MX2, MYBPC1, NADSYN1, NAMPT, NDNF, NDRG1, NEBL,
NFATC3, NMNAT2, NPAS2, NQO1, NR2F1, NR4A1, NR4A2, NRCAM, OAS1, OAS3, OPTN, PCDH9, PCOLCE2, PCYOX1, PDE10A, PDE4D, PDZRN3, PFKP, PHYH, PKIA, PLCB1, PLN, PLOD2, PNMA2, PODXL,
PPM1H, PRELP, PRKCA, PRKD1, PRRX1, PRTN3, PTCH1, PTPRM, PTX3, QPCT, RASA4, RCAN1, RETREG1, RGS16, RGS17, RHCG, RIPK2, RRAGD, RSAD2, S100A12, SCN3A, SERPINA1, SERPINB1, SFTPA2, SH3GL2,
SINHCAF, SLC14A1, SLC16A4, SLC26A2, SLC2A3, SLC2A5, SLC75A1, SLC7A7, SPARC, SPINK1, SPOCK1, SPOCK2, SRC, ST18, STUB1, SULF1, SULT1C2, SVIL, TCN1, TFEC, TIAM1, TIMM9, TLR4, TM4SF1, TNFRSF11B,
TNFSF4, TNIK, TNNC1, TRPC1, TSC2, TTC3, UCHL1, USP18, USP9Y, UXS1, VAT1, VLDLR, VPS28, WNT5A, WT1, ZBTB16, ZEB2, ZFPM2

Set: Cefaclor
